Set: CPC006 SNU1040 6H-BRD-K92317137-10.0
Species: Homo sapiens
Database: Enrichr library LINCS L1000 Chem Pert
Set type: genes differentially expressed after treatment with a drug or compound
Resource: https://clue.io/

Up-regulated or higher (116):
MPIG6B, EPOR, MPC2, CCND1, DLEC1, FBLN1, ALX3, B2M, PRCP, TMCO1, GPR22, ABCA6, PTMA, HTR5A, HLA-C, CD44, CCR9, RNH1, C11orf71, BRS3, NSMAF, ARHGAP33, GUCY1B1, EN1, ATP11A,
FBXL12, FAM149B1, TBXA2R, SIRT3, DDX31, PTK2B, XK, ATP6V0A2, GUCY1B2, HIGD2A, DICER1, EZH2, LAMB4, RELB, CEP76, PKP3, BIRC2, PLCE1, NREP, HNRNPAB, ARHGAP19, HEMK1, DERA, KIRREL1, NIPSNAP1,
EDEM3, ATP1A1, GAPDH, BCR, BBX, PPIL2, GHR, ADCY2, FOXRED2, CCND3, PSMD10, VAV3, DBH, CDC25B, AFF1, ARHGEF3, RAB11B, GPR107, CCDC59, CLEC4M, HNF4G, ARHGAP35, COL1A1, GABRB3, HIGD1B,
ASIC2, CCHCR1, CNPY2, APBB2, CHRNA9, AP1M2, GOLGA2, ARID1A, SLC5A6, ILK, ZC3H7B, ARC, NOS3, PLS1, SPACA9, TLCD3A, CLDN7, ABCA4, FOXG1, AKR1B1, CAV1, ATPAF2, ALDOB, ARHGAP22, LETM1,
IGFBP1, ABCA5, NRXN2, VWA7, PAX4, CPD, GTF2H3, CCT8, GRAMD1B, CCKAR, KIF5C, FBXO24, CCL25, ATP5F1D, CEP72, ITGA4

Down-regulated or lower (57):
- ACO2 (aconitase 2)
- ACOT7 (acyl-CoA thioesterase 7)
- ADK (adenosine kinase)
- AGGF1 (angiogenic factor with G-patch and FHA domains 1)
- APOC4 (apolipoprotein C4)
- ARIH2 (ariadne RBR E3 ubiquitin protein ligase 2)
- ATF4 (activating transcription factor 4)
- ATP6V1D (ATPase H+ transporting V1 subunit D)
- BLTP1 (bridge-like lipid transfer protein family member 1)
- BRCA2 (BRCA2 DNA repair associated)
- CAMLG (calcium modulating ligand)
- CASP10 (caspase 10)
- CASP3 (caspase 3)
- CCDC33 (coiled-coil domain containing 33)
- CDKN1C (cyclin dependent kinase inhibitor 1C)
- CHST3 (carbohydrate sulfotransferase 3)
- COPB2 (coat protein complex I subunit beta 2)
- CTTN (cortactin)
- DAG1 (dystroglycan 1)
- DAXX (death domain associated protein)
- DDR2 (discoidin domain receptor tyrosine kinase 2)
- DEGS1 (delta 4-desaturase, sphingolipid 1)
- DPF2 (double PHD fingers 2)
- EED (embryonic ectoderm development)
- EGFR (epidermal growth factor receptor)
- ELF5 (E74 like ETS transcription factor 5)
- EXO5 (exonuclease 5)
- EXOC1 (exocyst complex component 1)
- FERMT2 (FERM domain containing kindlin 2)
- FGFR2 (fibroblast growth factor receptor 2)
- GABRR2 (gamma-aminobutyric acid type A receptor subunit rho2)
- GFPT1 (glutamine--fructose-6-phosphate transaminase 1)
- GNPDA1 (glucosamine-6-phosphate deaminase 1)
- GPAA1 (glycosylphosphatidylinositol anchor attachment 1)
- IDH2 (isocitrate dehydrogenase (NADP(+)) 2)
- IFT74 (intraflagellar transport 74)
- IL16 (interleukin 16)
- JMJD6 (jumonji domain containing 6, arginine demethylase and lysine hydroxylase)
- KAZN (kazrin, periplakin interacting protein)
- KCMF1 (potassium channel modulatory factor 1)
- LINC01565 (long independently transcribed non-coding RNA 1565)
- LPGAT1 (lysophosphatidylglycerol acyltransferase 1)
- MAMLD1 (mastermind like domain containing 1)
- MVB12B (multivesicular body subunit 12B)
- NRIP1 (nuclear receptor interacting protein 1)
- OXCT1 (3-oxoacid CoA-transferase 1)
- PLEKHH3 (pleckstrin homology, MyTH4 and FERM domain containing H3)
- PLXNA1 (plexin A1)
- PTMA (prothymosin alpha)
- PVR (PVR cell adhesion molecule)
- RAB27A (RAB27A, member RAS oncogene family)
- SHB (SH2 domain containing adaptor protein B)
- SIGLEC8 (sialic acid binding Ig like lectin 8)
- SPICE1 (spindle and centriole associated protein 1)
- STAT5B (signal transducer and activator of transcription 5B)
- TEAD3 (TEA domain transcription factor 3)
- UTP25 (UTP25 small subunit processome component)
